Bupropion
Homo sapiens, Enrichr library LINCS L1000 Chem Pert Consensus Sigs

Set type: genes differentially expressed after treatment with a drug or compound
Resource: https://maayanlab.cloud/sigcom-lincs/#/Download

Up-regulated or higher (244):
LAMC1, COL6A3, RNF167, POLE3, SLC39A8, HDC, LAMA4, CLU, TUBA3D, CHL1, GSDME, ZFPM2, COL6A2, PVALB, ITM2A, NBEA, NUP85, CD93, PHGDH, GLUL, ATP2B2, WWC1, CD84, FASN, CCL19,
MCM3, APOBEC3B, TPSAB1, TNC, TRIO, KCTD12, PBX3, SPRY1, RANBP1, SLC37A4, PRUNE2, FEN1, RAC2, CCNF, ZBTB20, PRKAR2B, MTHFD1, PDGFRL, SLC39A4, MAGEA3, ZFP36L1, PLIN1, EGR1, LRIG1, HLA-DQA1,
ARAP3, PCDH9, PMP22, TGFBI, NVL, ARMC8, CFB, CFAP45, PFKP, ADAMTS3, PDE4A, FKBP4, PDZRN3, LY6E, ATP2A3, SPRED2, SRD5A1, CXCL9, TIMELESS, CTSK, MCM2, PRC1, COL3A1, DMXL2, PALMD,
CRTC3, AR, EMP3, FOXJ1, MSRB2, CYP4B1, NUTF2, CILP, SUPT16H, HMGB1, SOX9, MGA, DUSP10, OLFM1, SAMSN1, ALOX5, PPM1H, EPPK1, NQO1, GATM, DPYD, LYST, DNAAF5, MTRR, HLTF,
GNAS, SDCBP, ZWINT, ABCA1, MEIS2, SLC29A1, PPP1R13B, NFIB, EZH2, TYMS, SPRY2, RCBTB2, CD320, ZNF395, SERPINF1, PAXIP1, GSE1, TRIP13, GP1BA, AHNAK2, TMEM164, HMGB3, SSBP2, CBX5, PRPF4,
BNC2, CDK1, LGALS1, MCM5, TPCN1, G0S2, SQLE, GUCY1A1, CD82, AZGP1, LXN, SOBP, RAB31, ADARB1, RRM2, SLC7A5, TOP2A, MB, MCM6, DTL, DPT, GSR, HNRNPL, PIP, CD40,
LPP, ANP32A, ASPH, NME1, COL6A1, HOMER2, UBE2C, GPNMB, PCLAF, AUTS2, GALC, TRRAP, CSF2RB, CELSR1, DEGS1, HNRNPA0, EPB41L4B, CETN2, FMO1, SPRY4, PER3, SEMA3F, GPD1L, MAGEA6, HLA-DPA1,
SYBU, INPP5A, EPHB2, TBC1D16, GNG11, FN1, ADSL, C2CD5, NRP1, RHOBTB3, GGH, MAOA, SRPX, AKAP12, FGL2, CENPM, ATAD2, COL16A1, TUBB4B, TPSB2, THAP11, IFRD2, TSPAN4, ARNT2, CHMP6,
ECHDC3, ZBTB16, HMGB2, PHTF2, MRPS2, SLC20A1, EHD4, FXYD1, CARMIL1, AGPAT5, SLC22A4, GGCT, TFPI2, SMAD1, CBX6, RELN, NFKBIE, TBC1D9, SHOX2, CPA3, MLF1, XRCC6, TRIM24, LEF1, MCM7,
DCP2, MCM4, MAF, GINS2, IDH2, CANT1, NUSAP1, ZNF586, GUCY1B1, PDGFD, MLPH, DKC1, ZBTB18, MMP9, FOXF1, GYG1, YBX3, INSIG1, SYNGR2

Down-regulated or lower (246):
ABCB1, ABLIM1, ACSF2, ACYP2, ADPRM, AK5, AKR1B10, AKR1C3, AMIGO2, AMOTL2, ANXA1, AQP1, AREG, ARL14, ASCL1, ASS1, ATG3, BAALC, BAG2, BCAT1, BEX1, BMP2, CA2, CAMK2N1, CAMLG,
CAPN2, CARHSP1, CASP10, CCDC90B, CCN2, CCNB1, CCNG1, CD200, CD52, CD55, CDK7, CDKN1A, CDKN1B, CEACAM5, CEACAM6, CEACAM7, CEMIP, CIAO3, CLDND1, CLIC3, CLIC5, CLINT1, CLTB, COX7A2, COX7A2L,
CRABP1, CREM, CSTB, CTSE, CXCL2, CXCL3, CXCL5, CXCL8, CYP11A1, CYP17A1, DAPK1, DAXX, DKK1, DKK3, DLK1, DMAC2L, DNAJA3, DSG3, DSP, DUOX2, DUSP22, DUSP3, DYNLT3, E2F2, EEIG1,
EFHD1, EFNA1, EIF1, ELOB, EMP1, EN1, ERAP2, ESR1, ETHE1, F2RL1, FABP4, FABP7, FAM169A, FASTKD1, FDX1, FERMT1, FGF9, FKBP14, GABRP, GAS6, GLIPR1, GNLY, GPM6B, GPR88, GPX7,
GRAMD2B, GSTP1, GULP1, GYPC, HEPH, HMOX2, HOPX, HOXB7, HPGD, HSD17B2, HSPA13, HSPB1, ID4, IFITM1, IGFBP5, IL15, IL32, INHBA, ISCU, ISG20, JAM2, JAM3, KRT15, KRT17, KRT20,
KRT6A, KRT7, LAMC2, LETMD1, LGALS4, LIPT1, LMO3, LY6D, LYRM4, MAFF, MARCKS, MCL1, MFAP5, MGP, MGST3, MMP10, MMP12, MMP7, MRPL18, MRPL33, MRPL39, MRPS16, MYBL1, MYDGF, MYLK,
MYRF, NAP1L3, NDFIP1, NDNF, NDUFB5, NEDD9, NPR3, NPY1R, NSA2, NT5E, NUDT9, OXTR, PAWR, PEG3, PHLDA1, PHLDA2, PI3, PIGP, PLAU, PNKP, POLG2, PPA1, PPBP, PRKCH, PSG5,
PSMD4, PSMD9, PTX3, QRSL1, RAB11FIP1, RAB29, RABAC1, RASSF2, RBM34, RCAN1, REXO2, RGS4, RHOB, RMND1, ROPN1B, RPL36, RPP40, RPRD1A, RPS26, S100A8, S100A9, S100P, SAR1B, SCGB2A2, SCRG1,
SERPINA3, SERPINB1, SERPINB5, SGCB, SH3YL1, SLC2A5, SLC6A14, SLPI, SORBS2, SPINK1, SPOCK1, SPP1, SRSF5, STAR, STC2, SULT1C2, TAGLN, TANK, TARBP1, TFAP2C, TFF1, TFF2, TGFBR2, TLE4, TM4SF1,
TM4SF20, TM4SF4, TMEM59, TNFSF4, TP53I3, TRAPPC3, TRIM22, TRIM29, TSPAN13, TSPAN8, TXNDC9, UCHL1, UNC50, VLDLR, WIF1, WNT5A, XRCC4, YPEL5, ZDHHC6, ZFP36L2, ZNF277
